Gene list: chloropyramine-4589
Species: Homo sapiens
Database: Harmonizome dataset CMAP Signatures of Differentially Expressed Genes for Small Molecules
Set type: small molecule perturbation
Association: gene-small molecule associations by differential expression of gene following small molecule perturbation
Measurement: gene expression by microarray

Increased expression (99):
- PCDH11Y (protocadherin 11 Y-linked)
- SAMD4A (sterile alpha motif domain containing 4A)
- LAMC2 (laminin subunit gamma 2)
- OLR1 (oxidized low density lipoprotein receptor 1)
- PDE4D (phosphodiesterase 4D)
- KCNF1 (potassium voltage-gated channel modifier subfamily F member 1)
- SMR3A (submaxillary gland androgen regulated protein 3A)
- PDLIM5 (PDZ and LIM domain 5)
- RUNX1 (RUNX family transcription factor 1)
- BMP4 (bone morphogenetic protein 4)
- PIP5K1A (phosphatidylinositol-4-phosphate 5-kinase type 1 alpha)
- KLF3 (KLF transcription factor 3)
- FLT4 (fms related receptor tyrosine kinase 4)
- PLA2G6 (phospholipase A2 group VI)
- GPRC5B (G protein-coupled receptor class C group 5 member B)
- PAX2 (paired box 2)
- PTX3 (pentraxin 3)
- CACNB1 (calcium voltage-gated channel auxiliary subunit beta 1)
- ALK (ALK receptor tyrosine kinase)
- CRYGC (crystallin gamma C)
- NFKBIE (NFKB inhibitor epsilon)
- PTGS2 (prostaglandin-endoperoxide synthase 2)
- RBFOX1 (RNA binding fox-1 homolog 1)
- TEX15 (testis expressed 15, meiosis and synapsis associated)
- PFKFB4 (6-phosphofructo-2-kinase/fructose-2,6-biphosphatase 4)
- RYR2 (ryanodine receptor 2)
- GLS2 (glutaminase 2)
- CYP2D6 (cytochrome P450 family 2 subfamily D member 6 (gene/pseudogene))
- RPS3A (ribosomal protein S3A)
- MRPL41 (mitochondrial ribosomal protein L41)
- MDM2 (MDM2 proto-oncogene)
- CREM (cAMP responsive element modulator)
- NFKB2 (nuclear factor kappa B subunit 2)
- BIRC3 (baculoviral IAP repeat containing 3)
- SFRP5 (secreted frizzled related protein 5)
- TGFB2 (transforming growth factor beta 2)
- SRD5A3 (steroid 5 alpha-reductase 3)
- TRIO (trio Rho guanine nucleotide exchange factor)
- RASAL2 (RAS protein activator like 2)
- LTBP4 (latent transforming growth factor beta binding protein 4)
- CCN1 (cellular communication network factor 1)
- CD82 (CD82 molecule)
- TNFAIP3 (TNF alpha induced protein 3)
- ARFGEF2 (ARF guanine nucleotide exchange factor 2)
- SPRR2B (small proline rich protein 2B)
- SERPINE1 (serpin family E member 1)
- DMP1 (dentin matrix acidic phosphoprotein 1)
- RAB28 (RAB28, member RAS oncogene family)
- IFIH1 (interferon induced with helicase C domain 1)
- INAVA (innate immunity activator)
- DENND3 (DENN domain containing 3)
- PTPRH (protein tyrosine phosphatase receptor type H)
- PAX8 (paired box 8)
- PDGFB (platelet derived growth factor subunit B)
- TAS2R10 (taste 2 receptor member 10)
- SCN9A (sodium voltage-gated channel alpha subunit 9)
- INF2 (inverted formin 2)
- FLT3LG (fms related receptor tyrosine kinase 3 ligand)
- LRRK1 (leucine rich repeat kinase 1)
- OR52A1 (olfactory receptor family 52 subfamily A member 1)
- PRDM1 (PR/SET domain 1)
- INO80D (INO80 complex subunit D)
- CXCL8 (C-X-C motif chemokine ligand 8)
- MAU2 (MAU2 sister chromatid cohesion factor)
- DEPP1 (DEPP autophagy regulator 1)
- ICAM1 (intercellular adhesion molecule 1)
- CHRNB2 (cholinergic receptor nicotinic beta 2 subunit)
- VPS53 (VPS53 subunit of GARP complex)
- BTF3P11 (basic transcription factor 3 pseudogene 11)
- ALDH1L1 (aldehyde dehydrogenase 1 family member L1)
- C1orf116 (chromosome 1 open reading frame 116)
- SUPT20H (SPT20 homolog, SAGA complex component)
- EGR2 (early growth response 2)
- PDE4DIP (phosphodiesterase 4D interacting protein)
- PDIA4 (protein disulfide isomerase family A member 4)
- CCDC85B (coiled-coil domain containing 85B)
- RUNDC3B (RUN domain containing 3B)
- HERPUD1 (homocysteine inducible ER protein with ubiquitin like domain 1)
- C11orf16 (chromosome 11 open reading frame 16)
- EDN1 (endothelin 1)
- CAPN3 (calpain 3)
- PACSIN3 (protein kinase C and casein kinase substrate in neurons 3)
- NR4A1 (nuclear receptor subfamily 4 group A member 1)
- PSMD5 (proteasome 26S subunit, non-ATPase 5)
- ZFP36L1 (ZFP36 like 1 zinc finger CCCH-type)
- GPR27 (G protein-coupled receptor 27)
- PLAG1 (PLAG1 zinc finger)
- NOTCH4 (notch receptor 4)
- INHBA (inhibin subunit beta A)
- FBXW10B (F-box and WD repeat domain containing 10B)
- EYA4 (EYA transcriptional coactivator and phosphatase 4)
- GRIP2 (glutamate receptor interacting protein 2)
- HEMK1 (HemK methyltransferase 1, mitochondrial release factors N(5)-glutamine)
- AFDN (afadin, adherens junction formation factor)
- IL6 (interleukin 6)
- CXCL1 (C-X-C motif chemokine ligand 1)
- SULF1 (sulfatase 1)
- TNIP1 (TNFAIP3 interacting protein 1)
- CLIC2 (CLIC family member 2)

Decreased expression (98):
ABHD17B ACADS ADAM15 ADGRB2 AGMAT ALOX12P2 ANKRD36 APOLD1 ARHGAP24 ATP10D BEND5 BTBD8 BTD C14orf93 C3 CARD8 CCDC85C CEL CIDEC CPNE7 CPZ DEPTOR EHF ELOVL4 ELSPBP1
ERCC5 FAM131B FBXO2 FKBP10 FOXA1 GALK1 GLB1L GPX2 GRAMD1C GRTP1 GSTCD GTF2H2B GUCY1A1 H1-0 H4C5 HERC3 HOXA1 IFI44L ITPKA LHPP LIME1 LMNB1 LMTK1 LNPEP LOC100286895
LRRC61 LYPD3 LYRM9 MAP3K2 MED9 MLYCD MT1M MX1 NDP NEIL3 NPR3 NTSR1 OTULINL OVGP1 PAK3 PALMD PDK4 PLA2G7 PLD2 POMT2 PPCS PRAME PRR15L RNF126P1 RPH3AL
SIRAL2 SLC12A8 SLC9A8 SLITRK5 SOX9 SPIDR STK16 STON1 TAF15 TENM4 TMEM53 TMSB15A TRMT13 TSPAN1 TUBA3C WNT10B XK XRCC3 ZFP30 ZNF205 ZNF34 ZNF862 ZSCAN5A
